# LINC00339-ASO_G0218510_AD_03-DEGs

Organism: Homo sapiens
Source: Enrichr library FANTOM6 lncRNA KD DEGs
Set type: genes differentially expressed after knockdown, knockout, mutation or overexpression of the named gene
Resource: https://fantom.gsc.riken.jp/6/

Up-regulated or higher (247):
ABCA5, ACCS, ADAM33, ADAMTS6, ADAMTSL1, ADAT2, ADCY4, ADRB2, AFG3L1P, AHSA2P, ALDH1A2, ANKRD36, ANKRD36B, ANKRD36C, ANKRD44, APOLD1, ARHGEF28, ARID3B, ASB16-AS1, ATG16L2, BMS1P4, BTAF1, BTBD19, C12orf75-AS1, C1RL-AS1,
CACHD1, CACNA1C-IT2, CASP8AP2, CATSPERE, CBLB, CBLN3, CCDC14, CCDC144BP, CCDC150, CCDC180, CCDC57, CCDC7, CCDC9B, CCNL1, CENATAC, CENPC, CEP112, CEP131, CEP85L, CHKB, CHKB-CPT1B, CLCN6, CLDN22, CLHC1, CLK1,
CLTCL1, CLUHP3, CNTRL, COL27A1, COX10-DT, CROCCP2, CSMD2, DDX55, DLEU2, DMTF1, DOCK4, DOP1A, DPF3, DPH7, DPY19L2, DYNC2H1, DZIP1L, ECHDC2, EOLA2-DT, EP400P1, ERV3-1, ERV3-1-ZNF117, FAM156B, FAM227A, FAM86B3P,
FAM86HP, FANCA, FBXL9P, FBXW7, FCHSD1, FNBP4, FSD1L, FTX, GABBR1, GATD1, GDNF, GGT7, GLCCI1, GOLGA8A, GOLGA8B, GPR157, GUSBP1, GUSBP11, HCG27, HMBOX1, HSPBAP1, IFFO1, IPPK, JARID2, KCNQ5,
KDM6A, KLF12, KLF2, KNTC1, KRTAP2-3, L3MBTL1, LENG8, LENG8-AS1, LINC-PINT, LINC00106, LINC01085, LINC01265, LINC01410, LINC01572, LINC02210, LINC02615, LINC03009, LOC124900254, LOC652276, LPIN3, LRBA, LRRC37A3, MAGI1, MAGI2, MAGI3,
MANCR, MARCHF3, MATCAP1, MDM4, MEF2C-AS1, MEG3, MIR137HG, MIR222, MIR34AHG, MNMIP1, MOK, MORN1, MPP4, MSH5, MSH5-SAPCD1, MTND1P23, MZF1, NAA16, NAALADL2, NABP1, NAPB, NAV2, NFKBIZ, NKTR, NLRC5,
NLRP3, NOD1, NOS1AP, NPIPB5, NR2F2-AS1, NSUN5P1, NTF3, NUDT16-DT, OPHN1, PABPC1L, PASK, PCGF3-AS1, PDXDC2P, PDXDC2P-NPIPB14P, PGS1, PHOSPHO2-KLHL23, PIDD1, PIF1, PLEKHM1, POLG2, PRDX6-AS1, PRKD1, PRKG1, PRKY, PRRT2,
PTBP2, PTCH2, PTGIR, PVT1, RANBP17, RASA2, REL, RELCH, RELT, RFX8, RGL3, RGPD2, RHOB, RNF207, RPL8P5, RPSAP52, RSRP1, SAMD3, SCAPER, SCN8A, SDHAP1, SDHAP2, SDHAP3, SENP7, SFXN2,
SHPRH, SLC16A1-AS1, SLC26A6, SLC38A6, SLC9A5, SMG1P1, SMG1P5, SMPD4BP, SNHG12, SNHG20, SNHG22, SNHG26, SOX6, SPRY4-AS1, SRGAP3, STAG3L1, STARD9, STK36, STRIP2, STX1A, SUGT1P3, SUGT1P4-STRA6LP, SUGT1P4-STRA6LP-CCDC180, TEPSIN, TIGD1,
TMCO6, TMEM147-AS1, TMEM91, UBE2Q2P1, UTY, VPS13B, WDPCP, WDR27, WNK4, WSB1, XAF1, XNDC1N, ZFPM2, ZFYVE27, ZNF236, ZNF37BP, ZNF43, ZNF536, ZNF594, ZNF662, ZNF680, ZNF789

Down-regulated or lower (338):
PTP4A2, PCYT2, SRP68, PTPN11, BMPR1A, TMEM203, LIMK1, HLTF, RPL14, VAC14, EVA1B, SNX3, HEXIM2, THBS1, ORAI2, ADD1, NTAN1, BAALC, MMP17, FAAP20, SEC24D, PDXK, ADO, COL4A2, SELENON,
UBQLN4, RASSF3, TLN1, ZNF768, LOC102723728, TCEA2, MACROH2A1, DNM2, PLAT, CRELD2, XBP1, HNRNPUL2, MARVELD1, C1QTNF5, CCNG2, CRIP2, DBNDD1, AMIGO3, PTPN12, RP9, FAM187A, CSGALNACT2, GJD3, BPNT2, RTF1,
TBC1D1, CIZ1, POMGNT1, AMZ2, TMEM248, SBF1, ACBD3, DNPEP, SRSF9, PABIR1, GAS2L1, ST3GAL2, SRM, BRI3, EFHD2, PRRX2, TXNDC5, GLT8D1, IPMK, MTCH1, NUS1, DCBLD2, RALBP1, MPZL1, PIK3R2,
CLTB, UBE2S, BTBD6, TNIP2, CLIC1, SMAD1, KHDRBS3, TMEM127, DNLZ, TRAM2, CDK9, DIAPH1, MAPKAP1, PITX1, GMPPB, SH3D19, SLC7A5, TMEM54, OAF, GOT2, ZCCHC3, FKBP8, CEBPB, STUB1, RAB31,
CHMP4B, GPT2, EHMT2, SURF1, PLBD2, BCL7C, TBC1D10B, COX6A1, C19orf47, PLEKHO1, PPP2R5D, PPP2CB, SNX7, WDTC1, FZD2, HYAL2, ZFAND2B, SGMS2, FEZ2, IMPA2, TXNL4A, DNAAF19, MLEC, BCAR1, PGRMC2,
ATP11B, SLC36A4, SLC4A2, APPL1, CEBPD, NADK, CPNE2, WSB2, SET, STRN, TSKU, LIAT1, PITPNM1, LZTS2, STS, FAM89B, SH3PXD2B, TCF7, MIR4435-2HG, ATF6B, DICER1, EI24, RNF220, PPP1R9B, PLOD2,
YRDC, SIAH2, E2F4, ST6GALNAC6, ITGB3, HDAC3, MAPK3, DIRAS1, TMEM45A, CPTP, SRXN1, DYNLL2, FAM241A, NACAD, ZC3H10, GPRIN1, TACC1, MKRN1, GNPTAB, ATP1A1, TEX261, NOMO1, LINC00339, ZNF688, WWP1,
MMP2, REST, UNC93B1, CTSK, FAM220A, HEBP2, SIN3B, SNF8, CSF1, TMEM259, GPR161, DRAP1, DNTTIP1, UNC5B, THAP11, NENF, SH3GL1, TSR3, AK5, MSX2, ATPAF1, ZBED4, APLP1, FAM168B, KRT10,
UBFD1, RAB32, ADCY3, MAF1, ARF3, HSPA8, MAP3K6, CYTOR, HACD2, ZNF236-DT, SLC10A3, TRIM44, ENAH, EMILIN2, YKT6, ZDHHC16, DNAJC13, TCP11L2, LAMC1, EIF2AK1, DGKZ, SLC2A4RG, BTBD7, SLC61A1, RPUSD1,
TM7SF3, JMJD8, TMEM214, TMEM26, SMOX, MICALL1, RAB22A, TXNDC11, PHF23, TMEM130, CHCHD4, BLOC1S4, PLEK2, OSTM1, IL27RA, B3GNT9, MMP3, IQCE, SYNC, LFNG, NOMO3, SNX9, MIR638, UNC119B, PPP1R14B,
SPIN1, IL1R1, MYO5A, CDK2AP1, ZHX1-C8orf76, MYO1B, SIX2, DOCK11, RPL6P19, GTF2E2, RPL23, ZFP28, MKI67, IKBIP, EIF4EBP2, PRKCI, PSMD2, GLTP, ATP13A1, KCTD3, SSBP4, PPP4C, ING2, FOXF2, EIF5A,
GLRX5, SLC25A42, HIC1, TTLL12, CRIM1, GOLM1, SVIL-AS1, INTS1, SSU72, NACC1, IGFBP6, DPM3, C1orf122, MXRA7, IRF2BPL, CLPTM1, PIP5K1C, RAP1A, LGALS1, NAA30, GNAS, KCMF1, RMI2, FBXW5, H2AZ2,
DAG1, PGAM5, CNOT11, MICOS10-NBL1, NCKAP1, PDXP, CST3, PCOLCE, RRAGC, CCN3, INAFM1, HS2ST1, GRK6, LY6K, TSEN34, SMARCD2, ZFP91, MFSD12, PPP2R5A, JUND, JAK1, SLC4A11, LARP6, EIF4E, PTPRF,
TRIR, MSRB2, MIR152, AKT1S1, PHLDA3, DAZAP1, UBE2D4, SIPA1, MOGS, C8orf82, BAX, CARNMT1, KCTD17
